Set: CPC013 HA1E 6H-BRD-K80786583-10.0
Species: Homo sapiens
Database: Enrichr library LINCS L1000 Chem Pert
Set type: genes differentially expressed after treatment with a drug or compound
Resource: https://clue.io/

Up-regulated or higher (90):
ABCA4, ABHD2, ACTN2, ADCYAP1, ADH5, ADM, AIMP2, AKT3, ALG12, AMDHD2, ANKRD12, AP2S1, APOB, APOBR, APOE, ARAP2, ARHGAP25, ARMH3, ASRGL1, ATP5PD, B4GALT3, BLNK, BLOC1S1, BNC2, C5,
CARMIL1, CASKIN2, CAT, CCL19, CCL25, CCR9, CD81, CDC42EP1, CDC45, CDHR1, CEP135, CFH, CFLAR, CGGBP1, CHD3, CLN3, COL1A1, CREB1, CTNND2, DCAF10, DENR, DHRS12, DHX9, DLEC1, DPM2,
DSP, EHD1, ELAVL1, ELK4, EP300, ERC2, ERLIN1, ESR1, ETF1, FBXL12, GNA11, GNG5, GRID2, HEMK1, HESX1, ILK, INHBE, ITFG2, KRT5, MISP, MNAT1, NOS3, NR0B1, OPLAH, PHKG2,
PTK2B, RFX1, RHOV, SIKE1, SLC22A1, SLC22A5, SLC38A6, SMC1A, SPPL2B, SRGN, UBE2C, UTP14A, ZNF79, ZNHIT2, ZNHIT6

Down-regulated or lower (59):
TALDO1, SOX11, TCF12, TANC2, FASTKD5, ZFAND5, KLHL20, USP6NL, RB1, DTX2, ID3, PTPN13, UBE2L6, MFNG, PCLAF, TCF3, ACKR4, CRTAP, LILRB3, ITGA8, HUNK, CHL1, HNRNPA3, CENPC, YRDC,
PTPN22, ALMS1, KIAA0509, EML3, AAK1, CCL22, ID4, EIF4B, KRT8P12, LOX, APOA1, LYRM1, COL18A1, ART3, B9D2, JUN, PTPN1, PPID, ITGA6, NOX4, DNTTIP2, PSG1, ATXN1, AGER, RBCK1,
PPFIBP2, CUL9, FAM234B, HTR3A, ATP5MJ, PPIA, NPR2, ST8SIA3, HUS1
